# CPC009 HA1E 6H-5-nonyloxytryptamine-10.0

Organism: Homo sapiens
Source: Enrichr library LINCS L1000 Chem Pert
Set type: genes differentially expressed after treatment with a drug or compound
Resource: https://clue.io/

Up-regulated or higher (166):
ABCC6, ACTL8, ADAMTS7, ADH5, ADRB3, AFF1, ALOX5AP, ANK1, ANKRD10, ANP32A, ARID5B, ASRGL1, ATP2C1, AURKA, BMP3, BMP7, C5, CA14, CACNB2, CALM1, CALU, CAPN10, CAPRIN1, CAT, CBLL1,
CCL25, CCL5, CCR9, CD33, CDH3, CEP104, CEP76, CFAP68, CMAHP, COL8A2, CPD, CRTC3, CTF1, CUL4B, DDX31, DNAJB4, DPF2, DSG2, DTNA, DUSP7, EDA2R, EPM2A, ERC2, FAIM, FBXL12,
GAPDH, GOLGA2, GPC4, GUF1, GYS1, HAVCR1, HNF4G, HNRNPH2, HSD17B11, HSPA13, IPPK, ITCH, ITGB5, JPT2, KAZALD1, KAZN, KCND3, KDM4B, KIAA0753, KLHL27, LHCGR, LMX1B, MAIP1, MAP2K3, MDN1,
MPP3, MTCL1, NAXD, NCK2, NOTCH1, NPEPL1, NPHP4, NPRL2, NPRL3, NPTN, NPTX1, NQO2, NR4A2, NRF1, NTRK2, OR7C1, PGGT1B, PHKB, PKLR, PLA2G2E, PLCE1, PLOD2, PLP1, PLS3, PLSCR2,
PLSCR4, PLVAP, PLXDC1, PLXNA1, PLXNB1, PODXL, POLR2J, POLR3F, POP5, PPP1R14B, PRKX, PRPF18, PRX, PSORS1C2, PTK2B, PTMA, PWP1, RBM6, REEP4, RFPL2, RFX1, RGS5, RIMS2, RNASEH2A, RPA1,
RPL18, RPL31, RRAGA, RREB1, SERPINB13, SERPINB3, SIKE1, SLC17A2, SLC22A1, SLC22A5, SLC25A1, SLC27A3, SLC29A1, SLC30A10, SLC35E2A, SLC38A6, SLC38A7, SLC3A2, SMC1A, SMYD3, SNAPC3, SNTB2, SOD2, SOX11, SPINK2,
SPN, SPPL2B, SQLE, SRC, SRGN, SRPK3, SSTR3, TBC1D1, TG, TJAP1, TM9SF1, TP53BP1, UBE2C, VEGFA, WNT7A, WSB2

Down-regulated or lower (58):
BTD, TMEM230, KAT7, B4GALT7, APMAP, DRD1, MIIP, HLA-DRA, CDC14B, CNOT4, ATP7A, DEPDC5, SNHG20, AFF2, LINC01565, GNL3L, GUSBP11, CYB5R2, ATF7IP, ZNF821, COPE, CHRNG, FH, IL16, ARHGAP25,
ENPP1, CASP2, ADSS2, ACKR4, GALR3, ALPL, PLPP1, CACNB1, HMOX2, ADO, CFAP298, APPBP2, HSD17B12, ACSF2, ASGR2, AFM, ARHGAP35, NUP133, GP2, CYLD, RETREG2, APOC4, DCAF11, BPIFA1, ADGRL4,
ABCF2, CILP, CLCA2, ALDH3A2, MAP2K7, PACSIN3, AFF3, PRR5
